Mitoxantrone (dihydrochloride)_NCI-H661
Homo sapiens, Harmonizome dataset Tahoe Therapeutics Tahoe 100M Perturbation Atlas

Mitoxantrone (dihydrochloride) perturbation in NCI-H661 cell line (Tahoe Therapeutics)

Set type: drug perturbation
Association: gene-drug perturbation associations by differential expression of gene following drug perturbation
Measurement: gene expression by RNA-seq

Increased expression (100):
HDAC9, NTM, TENM3, COL11A1, RAPGEF2, INTS6, RALGAPA1, HNRNPA2B1, TSC22D2, PDGFC, LRPPRC, NSUN6, KMT2C, HMGA2, SEMA3C, GARS1, HS3ST5, DOCK5, PARD3B, UACA, GLS2, EEF1A1, DSCAM, PHLPP1, RERE,
ZNF608, SIPA1L1, ZSWIM6, CSMD3, UTRN, ZC3H12B, HUWE1, NRXN1, CSRNP3, NPM1, PBX3, FAT1, PLCB4, EXT1, CDK6, SFPQ, MCTP1, TRA2A, LOC102724023, HIVEP2, CNTN6, EPB41L2, CDH19, ITGB1, GULP1,
NPAS3, PSPC1, SERTAD2, NLGN1, TEAD1, YBX1, CADM2, POLR2A, BTBD9, CLOCK, PSMD14, ANKRD17, TOX, PCLO, TCF7L2, CLTC, TEX14, SOX5, SATB2, DDX56, TOP1, ELP4, USP53, CECR2, PEAK1,
ATF6, STK31, PPFIBP1, CDC42BPA, BTAF1, DPYD, DNAH14, RAPH1, HNRNPH1, KDM6A, PCDH11Y, FOXO1, IMMP2L, CRY1, EPHA5, ADGRL2, METTL15, NFIB, TMEM64, SLIT2, ELOF1, FARS2, GPHN, TMTC1, HSPA4

Decreased expression (100):
- VIM (vimentin)
- CDH6 (cadherin 6)
- GPC3 (glypican 3)
- COL3A1 (collagen type III alpha 1 chain)
- COL1A2 (collagen type I alpha 2 chain)
- GAPDH (glyceraldehyde-3-phosphate dehydrogenase)
- PTMA (prothymosin alpha)
- TMSB10 (thymosin beta 10)
- PGK1 (phosphoglycerate kinase 1)
- BMPR2 (bone morphogenetic protein receptor type 2)
- MDK (midkine)
- GNAS (GNAS complex locus)
- PHIP (PHIP subunit of CUL4-Ring ligase complex)
- WSB1 (WD repeat and SOCS box containing 1)
- BACH2 (BACH transcriptional regulator 2)
- LDHA (lactate dehydrogenase A)
- RPS8 (ribosomal protein S8)
- CDH10 (cadherin 10)
- RPS16 (ribosomal protein S16)
- RPS6 (ribosomal protein S6)
- CTNNA3 (catenin alpha 3)
- ENO1 (enolase 1)
- FST (follistatin)
- ACTG1 (actin gamma 1)
- ITGAV (integrin subunit alpha V)
- ZFAND3 (zinc finger AN1-type containing 3)
- SOX2 (SRY-box transcription factor 2)
- HSPA5 (heat shock protein family A (Hsp70) member 5)
- PEG10 (paternally expressed 10)
- LRRC4C (leucine rich repeat containing 4C)
- MARCKS (myristoylated alanine rich protein kinase C substrate)
- RPL35A (ribosomal protein L35a)
- TOP2A (DNA topoisomerase II alpha)
- BNIP3 (BCL2 interacting protein 3)
- MYL12B (myosin light chain 12B)
- MAP4 (microtubule associated protein 4)
- NUCKS1 (nuclear casein kinase and cyclin dependent kinase substrate 1)
- UBE2K (ubiquitin conjugating enzyme E2 K)
- APOE (apolipoprotein E)
- B2M (beta-2-microglobulin)
- ANKRD12 (ankyrin repeat domain 12)
- NRG1 (neuregulin 1)
- SIPA1L3 (signal induced proliferation associated 1 like 3)
- IRF2BP2 (interferon regulatory factor 2 binding protein 2)
- HSPB1 (heat shock protein family B (small) member 1)
- ZFP64 (ZFP64 zinc finger protein)
- RPS19 (ribosomal protein S19)
- MKI67 (marker of proliferation Ki-67)
- PABPC1 (poly(A) binding protein cytoplasmic 1)
- P4HA1 (prolyl 4-hydroxylase subunit alpha 1)
- RPL31 (ribosomal protein L31)
- RAD21 (RAD21 cohesin complex component)
- RAI1 (retinoic acid induced 1)
- BMPR1A (bone morphogenetic protein receptor type 1A)
- NACA (nascent polypeptide associated complex subunit alpha)
- MED12L (mediator complex subunit 12L)
- SPAG9 (sperm associated antigen 9)
- RAD51B (RAD51 paralog B)
- LOC112694756 (uncharaterized LOC112694756)
- TUT4 (terminal uridylyl transferase 4)
- SAMD4B (sterile alpha motif domain containing 4B)
- GSE1 (Gse1 coiled-coil protein)
- FGF13 (fibroblast growth factor 13)
- RPS13 (ribosomal protein S13)
- RPS24 (ribosomal protein S24)
- TNRC6B (trinucleotide repeat containing adaptor 6B)
- FTL (ferritin light chain)
- SQSTM1 (sequestosome 1)
- CAVIN1 (caveolae associated protein 1)
- H1-0 (H1.0 linker histone)
- TUBA1B (tubulin alpha 1b)
- PTGES3 (prostaglandin E synthase 3)
- ISG15 (ISG15 ubiquitin like modifier)
- GARRE1 (granule associated Rac and RHOG effector 1)
- MAP3K2 (mitogen-activated protein kinase kinase kinase 2)
- PPDPF (pancreatic progenitor cell differentiation and proliferation factor)
- PFN1 (profilin 1)
- GPATCH8 (G-patch domain containing 8)
- FBXO17 (F-box protein 17)
- RFPL4B (ret finger protein like 4B)
- THOC2 (THO complex subunit 2)
- CTNNA2 (catenin alpha 2)
- PCDH9 (protocadherin 9)
- SSR3 (signal sequence receptor subunit 3)
- SCAF11 (SR-related CTD associated factor 11)
- HNRNPR (heterogeneous nuclear ribonucleoprotein R)
- RASAL2 (RAS protein activator like 2)
- CDH4 (cadherin 4)
- RPL34 (ribosomal protein L34)
- SERF2 (small EDRK-rich factor 2)
- ZC3HAV1 (zinc finger CCCH-type containing, antiviral 1)
- RPS21 (ribosomal protein S21)
- SREBF2 (sterol regulatory element binding transcription factor 2)
- HSP90B1 (heat shock protein 90 beta family member 1)
- CALR (calreticulin)
- WASF2 (WASP family member 2)
- ZMYND8 (zinc finger MYND-type containing 8)
- CBX3 (chromobox 3)
- CEP350 (centrosomal protein 350)
- NFE2L2 (NFE2 like bZIP transcription factor 2)
